Organism: Homo sapiens
Source: Harmonizome dataset Tahoe Therapeutics Tahoe 100M Perturbation Atlas
Set type: drug perturbation
Association: gene-drug perturbation associations by differential expression of gene following drug perturbation
Measurement: gene expression by RNA-seq

Increased expression (100):
- GSE1 (Gse1 coiled-coil protein)
- EEF1A1 (eukaryotic translation elongation factor 1 alpha 1)
- HELLS (helicase, lymphoid specific)
- RPS2 (ribosomal protein S2)
- DHRS3 (dehydrogenase/reductase 3)
- MDM2 (MDM2 proto-oncogene)
- VPS41 (VPS41 subunit of HOPS complex)
- RPL4 (ribosomal protein L4)
- TIGAR (TP53 induced glycolysis regulatory phosphatase)
- POLR2A (RNA polymerase II subunit A)
- CAMTA1 (calmodulin binding transcription activator 1)
- RAD51B (RAD51 paralog B)
- NCAPG2 (non-SMC condensin II complex subunit G2)
- FTH1 (ferritin heavy chain 1)
- PRELID2 (PRELI domain containing 2)
- ACVR1 (activin A receptor type 1)
- HMGN2 (high mobility group nucleosomal binding domain 2)
- FANCI (FA complementation group I)
- TMEM117 (transmembrane protein 117)
- RIC1 (RIC1 partner of RAB6A GEF complex)
- STAT1 (signal transducer and activator of transcription 1)
- BAZ2A (bromodomain adjacent to zinc finger domain 2A)
- FLNA (filamin A)
- POLA1 (DNA polymerase alpha 1, catalytic subunit)
- CASD1 (CAS1 domain sialic acid O acetyltransferase 1)
- DERA (deoxyribose-phosphate aldolase)
- FAM219A (family with sequence similarity 219 member A)
- WBP11 (WW domain binding protein 11)
- FBXO22 (F-box protein 22)
- FAR1 (fatty acyl-CoA reductase 1)
- PUM2 (pumilio RNA binding family member 2)
- FKBP5 (FKBP prolyl isomerase 5)
- GIGYF2 (GRB10 interacting GYF protein 2)
- RPL3 (ribosomal protein L3)
- TMA7 (translation machinery associated 7 homolog)
- UBE3A (ubiquitin protein ligase E3A)
- ZNF37A (zinc finger protein 37A)
- FAM133B (family with sequence similarity 133 member B)
- EPB41 (erythrocyte membrane protein band 4.1)
- PDAP1 (PDGFA associated protein 1)
- SRSF4 (serine and arginine rich splicing factor 4)
- HCFC1 (host cell factor C1)
- HSPA8 (heat shock protein family A (Hsp70) member 8)
- INVS (inversin)
- TNRC6A (trinucleotide repeat containing adaptor 6A)
- BARD1 (BRCA1 associated RING domain 1)
- CNNM2 (cyclin and CBS domain divalent metal cation transport mediator 2)
- SUGP2 (SURP and G-patch domain containing 2)
- BBX (BBX high mobility group box domain containing)
- CENPP (centromere protein P)
- MPRIP (myosin phosphatase Rho interacting protein)
- MMS22L (MMS22 like, DNA repair protein)
- SPIDR (scaffold protein involved in DNA repair)
- NTN1 (netrin 1)
- RARB (retinoic acid receptor beta)
- PBX3 (PBX homeobox 3)
- RPS12 (ribosomal protein S12)
- ZNF638 (zinc finger protein 638)
- VEZT (vezatin, adherens junctions transmembrane protein)
- BNIP3 (BCL2 interacting protein 3)
- TRERF1 (transcriptional regulating factor 1)
- TTC17 (tetratricopeptide repeat domain 17)
- SMC1A (structural maintenance of chromosomes 1A)
- BRWD3 (bromodomain and WD repeat domain containing 3)
- DTL (denticleless E3 ubiquitin protein ligase adapter)
- ARL15 (ARF like GTPase 15)
- FNIP1 (folliculin interacting protein 1)
- SAMD4A (sterile alpha motif domain containing 4A)
- PHC3 (polyhomeotic homolog 3)
- KDM5C (lysine demethylase 5C)
- HIP1 (huntingtin interacting protein 1)
- ZMAT3 (zinc finger matrin-type 3)
- INO80D (INO80 complex subunit D)
- RNF38 (ring finger protein 38)
- ZKSCAN8 (zinc finger with KRAB and SCAN domains 8)
- DENND4A (DENN domain containing 4A)
- NCOA2 (nuclear receptor coactivator 2)
- EIF4H (eukaryotic translation initiation factor 4H)
- HOXA3 (homeobox A3)
- RNF150 (ring finger protein 150)
- TUBA1B (tubulin alpha 1b)
- ANLN (anillin, actin binding protein)
- TNFAIP8 (TNF alpha induced protein 8)
- PARD3B (par-3 family cell polarity regulator beta)
- ID3 (inhibitor of DNA binding 3)
- SPATA6 (spermatogenesis associated 6)
- PSIP1 (PC4 and SRSF1 interacting protein 1)
- MTR (5-methyltetrahydrofolate-homocysteine methyltransferase)
- TPM3 (tropomyosin 3)
- CUX1 (cut like homeobox 1)
- DDB2 (damage specific DNA binding protein 2)
- CCNL1 (cyclin L1)
- FANCM (FA complementation group M)
- RPS6 (ribosomal protein S6)
- CPNE8 (copine 8)
- SECISBP2L (SECIS binding protein 2 like)
- RABGAP1L (RAB GTPase activating protein 1 like)
- HSPG2 (heparan sulfate proteoglycan 2)
- CLIP1 (CAP-Gly domain containing linker protein 1)
- ZNF451 (zinc finger protein 451)

Decreased expression (100):
VIM, CADM2, MEST, NFIB, SOX4, PEG10, PDE4D, PRKG1, B3GALT1, TPK1, GAPDH, HMGA2, HSP90B1, SCD, SEPTIN11, HSPA5, PTMA, HNRNPA2B1, NIPBL, DLG1, CANX, LDHA, FGFR1, MGP, KHDRBS1,
HNRNPU, IER3, PCM1, ACTG1, KDM5B, MT2A, FOXC1, AFF4, ARIH1, ELOVL5, MMP16, MATR3, RPL35A, PABPC1, USP9X, TRIO, QKI, CSDE1, MAP1B, JMJD1C, ZFAND3, ZEB1, PGK1, RPS24, KPNB1,
NBEA, FTL, HSP90AB1, TMSB4X, RPL19, IMMP2L, TBL1XR1, CENPE, ZNF292, DUSP6, LOC102724023, ERO1A, TSHZ2, NFIA, TPT1, RB1CC1, MKI67, MED13L, ENO1, ZFHX3, HSPD1, NF1, RPS8, RPLP1, PDIA3,
MAP4K5, COL1A2, RHEB, MKLN1, TBCA, PTP4A2, TTC3, TPM4, RAB7A, TULP4, TMSB10, MEOX2, PARD3, HMGA1, ARID4B, EIF3A, PIK3R1, MTDH, RBPJ, RPL26, TET1, DEK, BOC, ARID2, LOC112694756

Set: Epirubicin (hydrochloride)_AN3 CA
Epirubicin (hydrochloride) perturbation in AN3 CA cell line (Tahoe Therapeutics)
